Gene set: Maternal Vitamin Demethylation Germline GSE109745 1
Species: Mus musculus
Database: Enrichr library RNAseq Automatic GEO Signatures Mouse
Study: GSE109745
Set type: genes differentially expressed between conditions of a GEO RNA-seq study

Up-regulated or higher (250):
5031439G07Rik, Abca1, Abca2, Abca5, Abcb6, Adgra3, Agap1, Agbl3, Agpat3, Agrn, Agtpbp1, Ak4, Akap13, Akt3, Ankle1, Arhgef17, Ash1l, Asz1, Auts2, Bend2, Bend4, Bltp1, Bmpr1a, Bnc2, Brdt,
Btbd18, C77370, Cables2, Cacna1d, Caskin1, Cbx4, Ccdc136, Ccdc172, Ccdc73, Ccnb3, Ccnd1, Cep170b, Chrd, Chst10, Clip1, Cnksr2, Cnot12, Col27a1, Colec12, Cpeb3, Crim1, Crtc3, Cspg5, Cstf2, Cux1,
Dab2ip, Dennd2b, Dip2a, Dlg3, Dmc1, Dmxl1, Dpy19l1, Dvl1, Dyrk1b, E130308A19Rik, Ebf4, Ehmt1, Eml5, Ermp1, Ern1, Evl, Fam184a, Fam193a, Fam8a1, Fgf13, Fyn, Gm2237, Gm42669, Gm7972, Gm8172,
Gnas, Grik5, Gse1, H1f1, H1f5, H2ac12, H2ac15, H2ac4, H4c18, H4c3, H4c4, H4c6, Hace1, Hdac6, Hdac9, Hdgfl3, Hectd4, Hfm1, Hmcn1, Hnrnph3, Hormad1, Hs3st4, Hspg2, Htra1, Ifnar1,
Igf1r, Igf2, Ikzf1, Iqsec1, Iqsec2, Itga6, Jag2, Kalrn, Kcnn2, Kcnt1, Kif1b, Kif21a, Klhdc2, Larp1b, Lonrf2, Lrp1, Lrp2, Ltbp1, Madd, Mael, Man2a1, Map3k3, Map3k5, Map7d2, Mapre3,
Mbd5, Med13l, Meiosin, Mical1, Mov10l1, Mrc2, Msx1, Mxd4, Myo18a, Myo7a, Myo9a, Ncoa1, Neil3, Nfat5, Nfxl1, Nhsl2, Ninl, Nkd1, Npepl1, Nptxr, Nr3c1, Obsl1, Olfm1, Pam, Pasd1,
Pde8a, Pgm2l1, Phka1, Phka2, Phtf1, Pitpnm2, Pja2, Pla2g6, Plxnd1, Podxl, Podxl2, Poglut3, Pou4f1, Ppp1r12b, Ppp1r13b, Prkd1, Pkd1, Ptprs, Pxdn, R3hdm2, Rapgefl1, Rassf2, Rec8, Rexo5, Ryr2, Satb1,
Satb2, Sav1, Sbf2, Scml2, Sdk1, Sema6d, Sh3d19, Sipa1l2, Slc25a23, Slc30a4, Slc6a17, Slc71a2, Smad9, Smarca2, Smarcc2, Smc1b, Smo, Smurf1, Specc1, Srgap2, Ssbp3, Ssh2, Stag3, Stau2, Stim1,
Stim2, Stra8, Strip2, Sycp1, Syn1, Taf7l, Tanc2, Tars3, Tceanc, Me1, Tcfl5, Tdrd1, Tdrd7, Tet3, Tex15, Tfap2a, Tgfbr1, TMEM28, Tmem62, Top2b, Trim35, Trio, Tsc22d1, Ttc28, Tuba3a,
Tuba3b, Txnrd3, Tyro3, Uhrf1, Ulk2, Unc13b, Usp26, Usp3, Vav2, Vezf1, Vps13a, Vps13d, Wnk2, Xlr5b, Ythdc2, Zbtb18, Zfp282, Zfp362, Zfp711, Zfp783, Zhx1, Zhx3, Zmat1, Zswim8

Down-regulated or lower (250):
1500009L16Rik, Aacs, Aamp, Acadm, Acss1, Actn4, Actr1b, Adam19, Adissp, Adk, Ak2, Akap12, Akap19, Aldh2, Alpl, Amt, Anp32a, Apoc1, Apoe, Arid5b, Arpc1b, Ass1, Atp5f1a, AU015836, Aurka,
BC085271, Bcat1, Bst2, Btf3, Calm2, Castor1, Ccnd3, Cd24a, Cdc25c, Cdca5, Cdk4, Cdkl5, Cfap20, Cfdp1, Chga, Chmp4c, Ckb, Cks2, Clta, Cnn3, Cops7a, Cox6a1, Cox6b1, Cox8a, Csrp2,
Ctbp2, Ctsa, Dcp2, Ddt, Ddx18, Ddx54, Degs1, Diaph1, Dnttip2, Dppa4, Dppa5a, Ebna1bp2, Ehd1, Eif2s2, Eif3l, Eif4e2, Eif4ebp1, Elovl6, Eno1, Esrrb, Etfb, Etv4, Etv5, Fblim1, Fnbp1,
Foxh1, Fsaf1, Ftl1, Ftl1-ps1, Ftsj3, G3bp1, Gadd45a, Gldc, Gm11914, Gm9531, Gnb1, Gnl3, Gstm1, Gtse1, H2az2, H3f3a, Hat1, Hdac1, Hk1, Hmgn1, Hmgn5, Hnrnpa1, Hnrnpf, Ifitm1, Ifitm2,
Ina, Itgav, Itpk1, Jak3, Jakmip1, Kars1, Kcnb1, Kdm3a, Kif20a, Mpp1, Kifc3, L1td1, Lamp1, Ldhb, Lgals1, Lima1, Llph, Lrrk2, Map7, Mapk3, Mapk4, Mapkapk3, Mapkapk5, Mesd, Mkrn1,
Mpc1, Mphosph10, Mrpl39, Mrps18b, Mt2, Mtap, Mtf2, Mtss1, Mybbp1a, Myl12a, Naca, Nans, Nasp, Ncapd2, Nid2, Nmt1, Nolc1, Nop2, Npm1, Nsmce4a, Nucleolin, Nusap1, Oat, Optn, Pa2g4,
Parp1, Pes1, Pgam1, Pgk1, Pim1, Pkm, Pml, Pno1, Polr2c, Pou5f1, Ppfibp2, Ppid, Ppp1ca, Ppp1r15b, Prdx1, Prdx2, Prdx6, Prelid3a, Prr11, Cap1, Psmc4, Ptbp1, Ptdss2, Ptpn6, Qtrt1,
Rab7, Rad21, Rangap1, Rbis, Rbm47, Rcl1, Rgcc, Rnf125, Rnf25, Rpl21, Rplp0, Rps13, Rps27a, Rps27rt, Rrp15, Rundc3a, Ruvbl2, Sap18b, Sema4b, Septin11, Set, Sf3b2, Sgta, Skp2, Slc25a13,
Slc25a4, Slc25a5, Slc2a3, Slc3a2, Slc7a5, Snrpd3, Snx18, Snx5, Socs2, Sox15, Sox2, Sparc, Spc24, Sqstm1, Srm, Ss18, Ssbp4, St14, Stip1, Sub1, Tbc1d13, Tbc1d17, Tbx4, Tcof1, Tfpi,
Tmco4, Tmsb10, Tor1aip2, Tpm3, Tpt1, Trim13, Ttc5, Tubb4b, Tubb5, Txnrd1, Uaca, Ubqln4, Umodl1, Utp6, Washc2, Xrcc5, Ybx1, Ywhae, Ywhaq, Zcchc10, Zfp568, Zfp593, Zic3, Zswim1, Zw10
